Gene list: EIF4E
Organism: Homo sapiens
Source: Harmonizome dataset CM4AI KOLF21J CRISPRi Gene Perturbation Atlas
Set type: gene perturbation
Association: gene-gene perturbation associations by differential expression of gene A following perturbation of gene B
Measurement: gene expression by RNA-seq
eukaryotic translation initiation factor 4E. The protein encoded by this gene is a component of the eukaryotic translation initiation factor 4F complex, which recognizes the 7-methylguanosine cap structure at the 5' end of cellular mRNAs. The encoded protein aids in translation initiation by recruiting ribosomes to the mRNA. Association of this protein with the 4F complex is the rate-limiting step in translation initiation. Three transcript variants encoding different isoforms have been found for this gene. [provided by RefSeq, Jan 2012] (NCBI Entrez Gene Database, 1977)

Increased expression (295):
CRB1, HNRNPA1L2, ASB17, PWWP3B, H2BC12, TRAT1, ADAMTSL2, SFTPD, MOGAT3, SLC66A1, ZNF324, KCNE1, C8orf74, SIGLEC1, FOLR2, LYST, HGD, DDN, H1-1, OR2AG2, TMEM100, DCDC2, AIFM3, OR2J2, PAX5,
SSMEM1, MANSC4, YY2, C1QTNF12, BAAT, PLA2G10, LHX6, EMCN, PCDHGA11, BTBD16, SOST, ITPRID1, CD3E, PSD2, CD38, CMKLR2, ERFE, SPON2, NUDT17, S100A2, SPINK14, LRRC66, TAS2R13, ADH4, LGALS4,
CPLX4, OVCH1, SP6, FAM181B, RNF39, ICAM5, IFIT1B, VCX3A, MTMR11, UTS2, GLIPR1L2, TCF24, MYOT, YPEL4, RAG2, TLR5, LRIT3, SPRR2F, TMEM236, ALX4, SAMD11, FMO2, MAGIX, HTR3E, GATA1,
STAC3, NDP, PLN, RNF183, PRG4, ROPN1, GDF7, CXCL13, C10orf67, NR1I2, LHCGR, OTOA, MYO7B, LRRD1, DNAJC5G, SLC6A3, CARD14, C1orf53, CDH6, TMOD4, AKR7L, ZNF492, FER1L6, KLHL34, MEOX1,
SP140, CKM, ACTA1, RHOBTB3, POLR2J2, IRF9, C5orf58, ATP13A5, LBHD1, P2RY8, OVGP1, SERPINA10, NAGLU, MRLN, GABRR3, IRGM, POU2AF1, ENTPD3, DRD3, DRD4, PCDHGA5, LIMCH1, CRHR1, LGI1, DUSP13B,
TEX19, PAGE4, TREH, SLC6A12, SMAD9, GRIN1, RGS13, ZNF541, CDC20B, ULK3, KCNS1, AQP4, DPRX, ANKRD61, SLC7A9, C11orf16, RGCC, CERS3, MEIS1, CASQ1, WNT4, ACSS1, ZNF831, GOLGA8J, CCDC177,
CCDC175, SPMAP2L, CFP, UPK2, ART1, KCNA5, PLA2G2A, KLHL10, ZCCHC18, EGR3, CFAP47, FGR, SIGLEC10, RPS21-DT, PRSS37, SDS, SEL1L2, LGALS14, IGSF10, SPATA31H1, SLC36A3, OXER1, WFDC10A, CFAP90, ZNF534,
POTEI, GREB1L, TMEM86B, CARNS1, FADS6, FZD1, DEFB118, APOL6, CD8A, PIK3R6, C17orf78, KCNK15, TMEM272, MSANTD1, TGM4, SLC34A2, BIN2, RTN4RL1, SLC51B, SPMIP2, ARL11, PRSS57, PPP1R3C, COL11A2, LINC02798,
PNMA8C, TTBK1, C17orf114, APOB, PDCL2, GAGE10, ALAD, NPAS1, PIWIL4, CFAP58, SH3PXD2A, PIN4, SNX33, DMTF1, IGF2BP3, HYCC2, CDC123, B3GALT1, NR2C1, ANK3, EPHB1, RPS29, GLI3, DMGDH, BGN,
DTNB, URB1, PLXDC2, ACRBP, TULP1, INVS, MPZL1, IMMP2L, TOPORS, CNRIP1, CD99, KCNC1, HARBI1, PIWIL2, ZKSCAN2, DRC10, ACE, GEM, LRRTM4, RPL23, IPO5, RPS11, APLP1, RCCD1, CSTF2T,
TYW1, CDK5R1, RPL27, RPS28, ADARB1, POC1B-DUSP6, SLC25A6, FBXO7, PTCH1, RACK1, CIAO3, MAPK6, RXRA, PALLD, ZFP42, PRRC2A, OSER1, PIEZO2, BCCIP, CETN3, PIK3AP1, MYH10, ADCY5, SYT13, SOCS4,
TET1, CDH4, RPSA2, CNOT9, KIRREL3, NALF1, FOXO3B, RPL13A, SULF1, NR6A1, RNFT2, GEMIN7, ANKIB1, TCF7L1, NEBL, UGT3A2, SYNPR, LMOD1, CPLX2, PCDH1

Decreased expression (152):
RYR3, ACAA1, ATF5, CAV2, ABCB10, SLCO4C1, SQLE, DNAJC19, TMT1B, C11orf86, ZNF491, CYP2E1, SIRT2, XKR9, FAM86B2, EBF1, ACSM3, CHRNB3, MYO1H, LGALS9, MRO, TPH2, PLK3, SYTL5, FSCN3,
COL5A3, LXN, CDH15, ELF4, SPDYE12, OPLAH, SLC22A2, CLEC4A, CCNP, IGSF23, H3C1, C11orf42, CFAP44, MDGA1, GJD3, DPF3, SLC10A1, ZNF777, RRH, C1orf202, H2BC13, NOL8, C1QTNF4, DYRK4, PPM1D,
KIF14, MX1, FGFRL1, HMGN3, PKIB, OGFR, STAC2, CISD3, IRAK4, BST2, PID1, MGA, YWHAZ, GPX1, ARPC5, EYA1, PPP5C, UBE2M, VPS41, MARCKSL1, DCTPP1, MCAT, PDIK1L, IMMT, CTTNBP2NL,
METTL26, DXO, INSC, AMPD2, ABHD14A, TMSB4X, MCRIP2, HNRNPDL, NPIPB4, SH3RF1, DHRS1, SPARCL1, FGD3, DUOX1, KCNA3, ERCC5, FABP5, MYOF, EIF4E, SEPHS1, C8orf34, HAUS1, NDN, ATP13A1, SNX5,
ERG28, CTU1, KLHL27, PLCD1, PPP1R14B, BBS9, HSPA5, CCNB1, DBT, MAPK12, TUBA1C, SLC7A11, CCDC25, EIF4EBP1, RANGAP1, MRPS28, PLEKHH2, SLC10A7, PSMC2, LIMK1, NFIB, ZDHHC1, TTC39C, ZNF431, RGS12,
TMEM183A, ZNF490, PSMC3, NSMCE3, TNXB, ZMYM4, MPP1, BICDL2, HNRNPAB, PDXP, ZNHIT3, XG, RPRML, STOX2, PDE4D, DDX28, PSAT1, ZNF568, EI24, NT5C2, BBIP1, MCL1, HTATIP2, CHD1, ARF3,
UQCRB, MCUB
